# BRD-K54822214_-666_HT29_6.0_h_10.0_um

Organism: Homo sapiens
Source: Harmonizome dataset LINCS L1000 CMAP Signatures of Differentially Expressed Genes for Small Molecules
Set type: small molecule perturbation
Association: gene-small molecule associations by differential expression of gene following small molecule perturbation
Measurement: gene expression by L1000 assay

Increased expression (40):
HSPA5, HSPA13, TRAM1, SEL1L, EDEM1, IGHD, DDIT3, GLRX, THBS2, THBS1, HMGCS1, HERPUD1, SQLE, IGHM, FBN2, HSP90B1, VCAN, DNAJB9, TRIB3, WIPI1, AGR2, SLC38A2, SEC24D, INSIG1, NUCB2,
CD14, DDIT4, KCTD12, CSTA, IGKV4-1, RGS2, NR4A2, DUSP1, TMEM41B, GFPT1, IDI1, SLC35B1, FADS1, PTGS2, 1060P11.3

Decreased expression (11):
- ATP1B1 (ATPase Na+/K+ transporting subunit beta 1)
- F2RL1 (F2R like trypsin receptor 1)
- FABP1 (fatty acid binding protein 1)
- FABP5 (fatty acid binding protein 5)
- KLK10 (kallikrein related peptidase 10)
- PLS1 (plastin 1)
- PODXL (podocalyxin like)
- PROM1 (prominin 1)
- SERPINB6 (serpin family B member 6)
- TFF3 (trefoil factor 3)
- TSPAN4 (tetraspanin 4)
